Organism: Homo sapiens
Source: Harmonizome dataset Carcinogenome Chemical Perturbation Carcinogenicity Signatures
Set type: small molecule perturbation
Association: gene-small molecule perturbation associations by differential expression of gene following small molecule perturbation
Measurement: gene expression by L1000 assay

Increased expression (105):
- MAP7 (microtubule associated protein 7)
- GSTZ1 (glutathione S-transferase zeta 1)
- E2F2 (E2F transcription factor 2)
- TXNRD1 (thioredoxin reductase 1)
- EPHB2 (EPH receptor B2)
- SQSTM1 (sequestosome 1)
- UGDH (UDP-glucose 6-dehydrogenase)
- VAT1 (vesicle amine transport 1)
- PNKP (polynucleotide kinase 3'-phosphatase)
- HMOX1 (heme oxygenase 1)
- RAB21 (RAB21, member RAS oncogene family)
- LCN2 (lipocalin 2)
- SQOR (sulfide quinone oxidoreductase)
- MAPKAPK5 (MAPK activated protein kinase 5)
- CSK (C-terminal Src kinase)
- UBQLN2 (ubiquilin 2)
- RAP1GAP (RAP1 GTPase activating protein)
- ABHD4 (abhydrolase domain containing 4, N-acyl phospholipase B)
- MVP (major vault protein)
- CEBPD (CCAAT enhancer binding protein delta)
- SLC25A46 (solute carrier family 25 member 46)
- EVL (Enah/Vasp-like)
- NOTCH1 (notch receptor 1)
- CXCL2 (C-X-C motif chemokine ligand 2)
- RRS1 (regulator of ribosome synthesis 1)
- PPP1R13B (protein phosphatase 1 regulatory subunit 13B)
- ABCB6 (ATP binding cassette subfamily B member 6 (LAN blood group))
- HKDC1 (hexokinase domain containing 1)
- HERC6 (HECT and RLD domain containing E3 ubiquitin protein ligase family member 6)
- PRSS16 (serine protease 16)
- KIFBP (kinesin family binding protein)
- IKZF1 (IKAROS family zinc finger 1)
- PCK2 (phosphoenolpyruvate carboxykinase 2, mitochondrial)
- HSD17B8 (hydroxysteroid 17-beta dehydrogenase 8)
- BZW2 (basic leucine zipper and W2 domains 2)
- STIMATE (STIM activating enhancer)
- BCOR (BCL6 corepressor)
- GLRX (glutaredoxin)
- TXNL4B (thioredoxin like 4B)
- AGL (amylo-alpha-1,6-glucosidase and 4-alpha-glucanotransferase)
- PXMP2 (peroxisomal membrane protein 2)
- CCL24 (C-C motif chemokine ligand 24)
- CASP5 (caspase 5)
- NPDC1 (neural proliferation, differentiation and control 1)
- CCL15 (C-C motif chemokine ligand 15)
- HMGCS2 (3-hydroxy-3-methylglutaryl-CoA synthase 2)
- VAV3 (vav guanine nucleotide exchange factor 3)
- HPN (hepsin)
- FZD7 (frizzled class receptor 7)
- MMP3 (matrix metallopeptidase 3)
- GCLC (glutamate-cysteine ligase catalytic subunit)
- AARSD1 (alanyl-tRNA synthetase domain containing 1)
- NFKBIE (NFKB inhibitor epsilon)
- SLC75A1 (solute carrier family 75 member 1)
- SHC2 (SHC adaptor protein 2)
- NT5M (5',3'-nucleotidase, mitochondrial)
- MYC (MYC proto-oncogene, bHLH transcription factor)
- RAX (retina and anterior neural fold homeobox)
- NUCB2 (nucleobindin 2)
- LPGAT1 (lysophosphatidylglycerol acyltransferase 1)
- HEBP1 (heme binding protein 1)
- SMIM40 (small integral membrane protein 40)
- PSMB10 (proteasome 20S subunit beta 10)
- RPP38 (ribonuclease P/MRP subunit p38)
- TIAM1 (TIAM Rac1 associated GEF 1)
- NFATC4 (nuclear factor of activated T cells 4)
- NOSIP (nitric oxide synthase interacting protein)
- NADSYN1 (NAD synthetase 1)
- ABHD6 (abhydrolase domain containing 6, acylglycerol lipase)
- TRIM15 (tripartite motif containing 15)
- NOC4L (nucleolar complex associated 4 homolog)
- KDM5C (lysine demethylase 5C)
- CPZ (carboxypeptidase Z)
- ATOH1 (atonal bHLH transcription factor 1)
- JUN (Jun proto-oncogene, AP-1 transcription factor subunit)
- DIPK1A (divergent protein kinase domain 1A)
- TEX10 (testis expressed 10)
- LRRC42 (leucine rich repeat containing 42)
- UGT1A8 (UDP glucuronosyltransferase family 1 member A8)
- CYP4F11 (cytochrome P450 family 4 subfamily F member 11)
- GUCY2C (guanylate cyclase 2C)
- ALAS1 (5'-aminolevulinate synthase 1)
- RAMP2 (receptor activity modifying protein 2)
- STAP2 (signal transducing adaptor family member 2)
- FGGY (FGGY carbohydrate kinase domain containing)
- PLEK2 (pleckstrin 2)
- CASP10 (caspase 10)
- MAST2 (microtubule associated serine/threonine kinase 2)
- CLCA1 (chloride channel accessory 1)
- NOL12 (nucleolar protein 12)
- CDX1 (caudal type homeobox 1)
- PCDHB11 (protocadherin beta 11)
- DAO (D-amino acid oxidase)
- SMIM5 (small integral membrane protein 5)
- EIF4EBP1 (eukaryotic translation initiation factor 4E binding protein 1)
- NUDT9 (nudix hydrolase 9)
- CELA2B (chymotrypsin like elastase 2B)
- ALPL (alkaline phosphatase, biomineralization associated)
- MLLT11 (MLLT11 transcription factor 7 cofactor)
- INO80D (INO80 complex subunit D)
- PIGH (phosphatidylinositol glycan anchor biosynthesis class H)
- IQCB1 (IQ motif containing B1)
- LILRA5 (leukocyte immunoglobulin like receptor A5)
- RGL4 (ral guanine nucleotide dissociation stimulator like 4)
- ARHGAP4 (Rho GTPase activating protein 4)

Decreased expression (93):
- LDHD (lactate dehydrogenase D)
- CCNB2 (cyclin B2)
- PCNA (proliferating cell nuclear antigen)
- GNAS (GNAS complex locus)
- CDC20 (cell division cycle 20)
- PEG10 (paternally expressed 10)
- SLC7A5 (solute carrier family 7 member 5)
- PSRC1 (proline and serine rich coiled-coil 1)
- DNAJA3 (DnaJ heat shock protein family (Hsp40) member A3)
- VDAC1 (voltage dependent anion channel 1)
- TUBB6 (tubulin beta 6 class V)
- YME1L1 (YME1 like 1 ATPase)
- CDKN1B (cyclin dependent kinase inhibitor 1B)
- ADI1 (acireductone dioxygenase 1)
- OXA1L (OXA1L mitochondrial inner membrane insertase)
- AURKB (aurora kinase B)
- HERPUD1 (homocysteine inducible ER protein with ubiquitin like domain 1)
- TRIB3 (tribbles pseudokinase 3)
- FDFT1 (farnesyl-diphosphate farnesyltransferase 1)
- HMGCR (3-hydroxy-3-methylglutaryl-CoA reductase)
- HMGCS1 (3-hydroxy-3-methylglutaryl-CoA synthase 1)
- CD58 (CD58 molecule)
- RPS4Y1 (ribosomal protein S4 Y-linked 1)
- KDM3A (lysine demethylase 3A)
- MRPS2 (mitochondrial ribosomal protein S2)
- PLEKHJ1 (pleckstrin homology domain containing J1)
- CPSF4 (cleavage and polyadenylation specific factor 4)
- PLK1 (polo like kinase 1)
- TLR4 (toll like receptor 4)
- LSM5 (LSM5 homolog, U6 small nuclear RNA and mRNA degradation associated)
- MELK (maternal embryonic leucine zipper kinase)
- TSEN2 (tRNA splicing endonuclease subunit 2)
- BNIP3L (BCL2 interacting protein 3 like)
- IDH1 (isocitrate dehydrogenase (NADP(+)) 1)
- SLC5A6 (solute carrier family 5 member 6)
- PCCB (propionyl-CoA carboxylase subunit beta)
- KIF14 (kinesin family member 14)
- TCTN1 (tectonic family member 1)
- IARS2 (isoleucyl-tRNA synthetase 2, mitochondrial)
- ARID5B (AT-rich interaction domain 5B)
- TLCD3A (TLC domain containing 3A)
- ERBB2 (erb-b2 receptor tyrosine kinase 2)
- PHACTR1 (phosphatase and actin regulator 1)
- SOAT2 (sterol O-acyltransferase 2)
- SLC35F2 (solute carrier family 35 member F2)
- GID8 (GID complex subunit 8 homolog)
- UBE2C (ubiquitin conjugating enzyme E2 C)
- ALDOC (aldolase, fructose-bisphosphate C)
- CNDP2 (carnosine dipeptidase 2)
- WASHC4 (WASH complex subunit 4)
- ABHD17A (abhydrolase domain containing 17A, depalmitoylase)
- GGCT (gamma-glutamylcyclotransferase)
- DDX3Y (DEAD-box helicase 3 Y-linked)
- TMA7 (translation machinery associated 7 homolog)
- PSMG2 (proteasome assembly chaperone 2)
- BET1 (Bet1 golgi vesicular membrane trafficking protein)
- RALA (RAS like proto-oncogene A)
- ZNF274 (zinc finger protein 274)
- RPLP2 (ribosomal protein lateral stalk subunit P2)
- MRPS33 (mitochondrial ribosomal protein S33)
- PSMA4 (proteasome 20S subunit alpha 4)
- SPARC (secreted protein acidic and cysteine rich)
- AURKA (aurora kinase A)
- IDI1 (isopentenyl-diphosphate delta isomerase 1)
- EDN1 (endothelin 1)
- TSPAN3 (tetraspanin 3)
- ATP1A2 (ATPase Na+/K+ transporting subunit alpha 2)
- RPS11 (ribosomal protein S11)
- HEATR1 (HEAT repeat containing 1)
- MAP4K4 (mitogen-activated protein kinase kinase kinase kinase 4)
- NGRN (neugrin, neurite outgrowth associated)
- REPIN1 (replication initiator 1)
- ZNF586 (zinc finger protein 586)
- SUV39H1 (SUV39H1 histone lysine methyltransferase)
- SLC2A14 (solute carrier family 2 member 14)
- NELFCD (negative elongation factor complex member C/D)
- ATP5PB (ATP synthase peripheral stalk-membrane subunit b)
- MYL9 (myosin light chain 9)
- CALM3 (calmodulin 3)
- CTSD (cathepsin D)
- PPP2R3C (protein phosphatase 2 regulatory subunit B''gamma)
- P4HB (prolyl 4-hydroxylase subunit beta)
- RPL38 (ribosomal protein L38)
- THEM6 (thioesterase superfamily member 6)
- TPX2 (TPX2 microtubule nucleation factor)
- NRIP1 (nuclear receptor interacting protein 1)
- HSD17B11 (hydroxysteroid 17-beta dehydrogenase 11)
- ERP29 (endoplasmic reticulum protein 29)
- CDK1 (cyclin dependent kinase 1)
- GINS1 (GINS complex subunit 1)
- HMGN1 (high mobility group nucleosome binding domain 1)
- RPL12 (ribosomal protein L12)
- ZC3H15 (zinc finger CCCH-type containing 15)

Gene list: CRCGN010_HEPG2_24H:G07
phenyl-b-naphthylamine 39.8 um perturbation at 24 h in HEPG2 (Carcinogenome)
